# ZNF202

Organism: Homo sapiens
Source: CM4AI KOLF21J CRISPRi Gene Perturbation Atlas, Harmonizome

Up-regulated genes (254):
SPIC, BPIFC, GRIN3A, OR56A3, MEOX1, TCF21, ACTL10, NFE2, DAW1, PTGDR2, PCDHB13, IQCN, MRPL50, GMFB, PEAK3, KLHDC1, DAO, THSD8, STKLD1, TRPV6, MINDY4, DRD1, OSTN, ABI3, KLF2,
SLC38A8, OR1M1, GP2, MMGT1, TCEAL3, SHANK1, CFI, RNF112, HEPN1, OR13A1, THSD1, UMODL1, GJA3, DNASE1L2, ODAD1, NOTCH2NLB, CYFIP2, TRAM1L1, QNG1, SPHKAP, PIRT, OR51E1, SFTPB, POMC, MAPK11,
THRSP, HTR3C, FZD1, IL2RB, SLC12A3, LRRC24, ORMDL3, TMEM121, SLC25A45, GAL3ST2, LILRB3, CACNA2D4, HSF5, TAS1R1, RTBDN, MUC1, KLHL30, IL21R, ZNF385A, ASB11, LRIG3, SYT15, LRRC73, CEBPD, KIAA1755,
CEBPA, PCDHGB1, ARMH2, CYP7A1, OR10AG1, TNFSF10, SPATA9, MYH13, MUC22, NHLRC4, IFIT1B, MINDY4B, SCUBE2, PKDREJ, GFRAL, OTC, RAX, COL19A1, GOLGA8T, SPMAP2L, STRBP, GJB5, GLUD2, DIPK1C, NPY1R,
HBA2, RDH8, PRR22, MAB21L3, OR7C1, SAMD11, LGALS14, ADAM18, R3HDML, NCKAP1L, EIF2B4, PFDN1, SMAD4, PCDHB1, CFAP61, ADGRE3, DQX1, EXOSC2, BNIP5, TGM1, ILDR2, RDH16, CIITA, FGF10, IRAG2,
TMEM52B, DNAJC5B, AMIGO3, IDO1, ACKR2, CACNA2D1, MLC1, PPP1R3A, LGALS7B, COPZ2, TTC9B, WFDC5, NYX, ATP1A2, CLIP4, EEIG2, WNK4, NEXMIF, BCL2L15, INSM2, PLCH2, SH2D1B, CELF3, CATSPERQ, BTBD16,
BMP5, AP1AR, GNAT1, KL, LEKR1, TMPRSS13, OR1B1, DORIP1, HSD3B2, H4C15, CD3G, PRRT1B, NUTM2F, S100B, SQOR, SKIDA1, GSTA3, EXOC3L4, TDRD10, GUCY2D, GPD1, SDSL, CA5A, AMHR2, NAA50,
RDM1, PPARGC1A, NRAP, HABP2, ACSM5, PTGS1, IGFBP7, CPO, CLBA1, UBA7, SLC5A1, CTSF, ZNF80, OAS3, GRAP2, PARP10, ANGPTL5, NOL7, AKAP7, LIPC, ADORA2A, FAM241A, FGL2, ACTR3C, PTCHD3,
CYP4B1, HAUS3, ZC3H11B, ZNF132, SMIM9, ANXA2R, APOBEC3A, LRP8, SPRR1B, CATSPERT, S1PR1, CD96, RTL9, CST7, SCN4B, HES3, LAMB4, C18orf63, PCP2, NID2, ABCG5, RP1, RSPH4A, GPR55, KCNE1,
PPM1E, COX7A1, RSAD2, TMEM68, MGAT4C, TEX13C, MEIOSIN, TNS4, TCEA3, KCNK7, POLR1G, MSANTD1, PCDHB8, EREG, MMP12, MAP3K2, TASOR, EBLN1, CRYBB2, ACOX1, ACVR1B, H1-8, RBM25, POU2AF1, CIMAP2,
CT55, C2CD4A, USP47, RNF14
